Organism: Homo sapiens
Source: Enrichr library RummaGEO DrugPerturbations 2025
Set type: genes differentially expressed after treatment with a drug or compound
Resource: https://rummageo.com/

Up-regulated or higher (933):
GPBP1L1, GYG2, RHPN2, MAP3K12, CDC42BPB, DCUN1D4, APH1B, SRSF5, VCL, ARFGAP3, DDX24, DHRS13, ANAPC13, HIPK3, PGM2L1, TRAPPC14, CAPZA2, C6orf120, USP32, SQSTM1, RIMKLA, CD7, EXOC8, VPS25, MED12,
SERINC5, TMEM63B, ARFGEF2, SLMAP, CCNT2, LARP4B, LAPTM4A, HECTD1, TTBK2, SPG7, MAP3K13, MSH6, MINDY2, PRKCE, ANKRA2, H3-7, ADAM10, PDHX, SHC2, MYO1B, SRGAP2B, HADHB, SKI, PPP1R15B, NDUFS3,
MTFR1L, ATRN, TMEM248, ZNF148, ST3GAL5, GOSR1, GPR63, BIRC3, UBE2B, TAB3, RIC1, TBC1D23, ZFAND5, MMP24OS, GRHL1, CARNS1, TMEM9B, NCOA7, TXNDC16, VPS35L, CABP4, ARIH1, RLF, AGFG1, H2AC19,
CD164, TNFRSF1A, PIK3CB, CCDC92, CIRSR, ABCC1, EMC3, GALNT10, ZNF350, MXD1, COX18, ZKSCAN1, N4BP1, PNPLA8, COL4A5, CPEB4, TNFRSF12A, CHIC1, RERE, RTN1, NPR2, HSPA5, ZNF791, NIPAL3, PHF21A,
PRKN, ID3, WWP1, CD68, YY1AP1, SYT7, SLC50A1, FBXW11, IFT70B, ITFG1, IQGAP1, CDS2, FBXO10, MIER3, PRKAR1A, RPS6KA5, CBFA2T2, EGFL7, DNAJC12, KIF5C, CALML4, PCYOX1, RAB3GAP2, SYNJ1, TMEM185A,
PNRC1, HSP90B1, TLE1, COMP, FAM131B, LMBR1, FAM13A, YIPF1, SHTN1, PERM1, SLC9A1, MYT1, ACOX2, ZNF680, ZNF652, HSPB8, GPT, DUSP5, HS6ST2, PEX10, PLEKHB2, SUOX, MPZL3, ZBTB11, RCE1,
KDM5B, FAM193A, RAB18, TCIM, RAB11A, PHLPP1, RMND5A, ERV3-1, ZFAND6, GGPS1, FAM91A1, OSTM1, DEPP1, SENP5, SEC23A, TSPAN3, RAB14, HOMER2, FBXO7, SLC39A9, FAM168A, PTPN9, ATF6, SPRY4, MYO1D,
MYH10, ARHGEF12, ECHDC2, ALDH3A2, CALM2, ANKIB1, ALAS1, SIAH1, VPS52, LCOR, DCAF5, WDR7, MARK3, KCNC3, STX3, EGLN1, SNX18, EPHX1, LAMB3, YPEL4, ANKRD13C, ZNF436, MMP24, PLEKHM3, H1-2,
SMAD1, TCP11L2, HERC4, TMPRSS6, KRT18, H3-3B, SUSD2, NDUFAF4, CHEK2, KDM3A, CAMK2N1, TMEM245, OTUD5, VAMP7, TAC4, BCL11B, CDK19, COMMD10, MBTPS2, FNIP1, SRP14, H2BC4, SPOPL, FZD5, USP42,
GNB1, MARCHF6, RNF167, LACTB, PSEN1, PDE6G, YIPF4, DOCK9, H2BC5, CCNL2, ASCC1, ENPP5, LATS2, HDDC2, AKAP10, DNAJB4, PPP2R2A, GTF2E2, NUDT4, ACD, TPM1, ERBB2, YIPF6, LMBRD2, CREBRF,
PRAF2, SAMD8, NBR1, ARHGAP29, SIGLEC1, STMP1, SPOCK2, SERINC1, PPP6R2, GABARAPL2, MATCAP2, CTSZ, UBE3B, ETFA, ATG7, SHANK2, PTEN, MORF4L1, SPECC1, MTMR3, PIP4K2C, NPTN, MVP, TM2D1, MAP2K4,
SPATS2, MIGA1, PTPRH, ADGRG6, MAN1A1, PBXIP1, FZR1, CEND1, POMT1, GDI1, NDFIP1, EIF2AK1, C6orf89, NCSTN, DAXX, SP2, TMEM50B, PCMTD1, ANKRD52, RAB2A, ZNF513, CYTH2, TMEM59L, SNIP1, MIA3,
YWHAZ, FHIP2A, UBE2E2, MYL12A, IDH3G, MIB1, BRD1, FAM43A, MIPEP, KIF2A, ACAA1, SELENBP1, SRPK2, LAMP2, TM2D3, RIOK3, ATP6AP2, GNG5, CTTNBP2NL, ELOF1, MACROH2A1, EIF4G3, PPP2R5C, EFCAB14, TBX3,
SYNGR3, FTH1, PDIA3, RNASE1, CCDC9B, LIMCH1, GRIK5, CCDC186, MBD5, AKIRIN1, SCD, YY1, LRP10, GGNBP2, DSCAM, GUCY1B1, PCMT1, ERBB3, DZIP3, NLK, ANK3, MARK4, SARAF, JMY, SIN3A,
ITSN1, GTF2H2, BNIP3L, CTBS, ZMYND8, SNUPN, XPR1, CASZ1, CLCN3, ADD1, SUDS3, MCAM, ZSWIM6, RBFOX2, STRN3, RSBN1, CDH15, ABR, UBA1, KLHDC8B, SALL2, IGF2, DIP2C, LMBRD1, CLU,
SMIM13, SPAG9, ARID1A, NTN4, CCDC159, PSME1, CERS4, CCDC91, DENND2B, SDC4, TNNT1, STX17, RABL3, REEP3, ZNF429, USP25, AP2A2, RHOT1, CAPN2, CLCF1, DSTYK, TRPC4AP, IYD, SLC71A1, ZYG11B,
DAAM1, STAG2, LASP1, MCL1, MYLK, TMEM87A, SPTAN1, ACADSB, DTNB, IL6ST, TELO2, BECN1, PLPPR2, ITCH, ATF6B, BCAM, ZBTB34, NACC2, CREB5, RELCH, SPTLC1, ENPP4, RHBDF1, AIG1, TSNAX,
CRK, SPACA6, PPP1R7, CTNND1, ANAPC16, OXSR1, ATP6V1H, FUCA1, BAIAP2L1, SLC30A5, LAMP1, WDR45, PTK2, WEE1, GSE1, DPP8, MRFAP1L1, PPP2R5A, GNAZ, MYH9, CCNK, GPR107, THAP6, SIDT2, ADAM15,
TNRC6B, CORO1C, DAZAP2, PPP1R2, CXXC5, CLDN12, C1D, SECISBP2L, TM7SF2, KIAA0232, OGA, PIKFYVE, AGO4, RSPRY1, FRAT2, KAT6B, MPV17, LIMS1, RAB5A, TCF25, SELENOT, DCP2, RBBP9, ERLIN2, GALE,
LMBR1L, USP54, CYP4F2, KLF9, KAT5, MAN2B2, GPR137C, GNS, ATXN10, SLC44A4, CYP1A1, CLSTN3, TOB1, REEP5, ZNF217, MARVELD2, BRD2, NDUFB4, SEPTIN2, PPCS, APPL2, ID1, PPP1R9A, PHAF1, BMF,
BCOR, COQ10B, ATP6AP1, TAPBPL, TUBB4B, GRIPAP1, PIP5K1A, MAP1LC3B, TMEM59, PPP1CB, TUSC2, CTSF, MAPRE1, GCNT1, CYB5D2, EXOC4, SRGAP2C, ZBTB21, GINM1, KHNYN, TTC33, MEAF6, PRAME, TBC1D15, TRMT1L,
RAMAC, SLC25A16, CYFIP1, HEG1, KCTD1, RIC8A, DUSP12, SERINC3, ARPC5, DNMT3A, VWA7, APOBR, DDX3Y, PHF12, PCBP2, RAB6B, FYRD1, ABTB2, CFB, RAP1B, PIK3IP1, NR1D2, ELF3, MATN2, SPCS1,
SLC25A20, ANKRD12, FRS2, VAMP2, EFNA3, MAP7, CDON, GCNT2, HOXC13, GLYATL2, CYFIP2, SSBP3, CCNE1, AMFR, SPAG8, MYO6, TNRC6A, AHR, ZBTB4, TMCC1, AVL9, LMNB2, STIM1, DICER1, ARFIP1,
GOLM2, KBTBD7, HYCC2, SLC11A2, OCLN, RBM27, MAGED2, GNAS, SELENOM, KCTD21, TCFL5, CLIC1, RAB6A, INPP5A, ZDHHC3, EPB41L4B, UNC13D, NR6A1, BAZ2B, H2BC21, ARID4B, FAM120AOS, CDK8, YPEL2, GFPT1,
RBKS, CNST, SNX25, OSER1, LGMN, GSTZ1, HOXC4, C4A, VTA1, UBR1, CCNDBP1, GSK3B, MAPK14, ARPP19, TRAPPC6B, MEGF8, SACK1E, APPBP2, ALDH1A3, DYNC1LI2, ZFHX3, DNAJC27, TMEM25, CSNK1A1, DHRSX,
BRAF, CADM2, SFXN3, DUSP10, ATP6V1G1, ATPAF1, WAC, TMEM41B, UBXN7, ATF3, ARL6IP5, SUCLA2, CHD4, SMPD1, RUNDC1, HBP1, ZNF292, ASB7, SNX4, NAAA, PPP2R2D, H4C15, TRAPPC13, NLGN4Y, SLAIN2,
MRTFB, CAMSAP2, KLC1, FBXO42, TMSB4X, FOXO1, REST, APP, TM9SF3, ATP2B4, NANOS1, ZFP36L2, FBXO44, H1-4, ACOT9, HDHD2, KDELR1, PTCD2, IL2RG, HSDL2, IRF7, DYNLT1, PARP3, ZNF248, RALGAPB,
YAP1, VPS54, ATXN2, HIVEP2, TSPAN31, EVI5, DDR2, VPS45, DAND5, ARRB1, PTPRJ, KLHL28, UBAP1, PIP4K2B, BAG6, SNRK, EEFSEC, TMED10, VLDLR, TSG101, OTUD7B, DAPK2, PLPPR5, NCOA3, SIK2,
ID2, NPC1L1, MARF1, MYL12B, CANX, WASL, OSBPL9, WASHC4, UHMK1, TENT4B, TTC19, STEAP2, FOLR2, PPP2R5B, FBXW2, UAP1, PPP3CA, PPP2CB, SCAPER, FLNB, SNRPN, CDC37L1, PYROXD2, AFF4, BFSP1,
MCFD2, TLK2, LYST, FEM1B, AK3, MMAB, BST2, WDR26, MIEN1, CTBP2, ACSS2, RNMT, TAB2, ZNF12, MTMR9, HSD17B7, KRT80, AJUBA, PIP4P1, ACP2, GAPVD1, SLC31A1, SUCLG2, KAT2B, RSBN1L,
CGN, CNOT2, GNL3, HRNR, LCN2, NQO1, UFSP2, SLC38A1, TMEM181, PIGT, AP1G2, CNEP1R1, SORT1, MICU1, SLC9A7, SULT1A1, PDE6D, CRYAB, SYCP2, VMP1, RNF11, PHYH, PLCD4, ENSA, VAPA,
KLHL24, RAB10, VAMP3, PTPN21, TM9SF2, IGIP, FBXO38, KRT8, SLC9D1, ARL6IP1, NRBP2, STRN, TANC1, PSEN2, SERPINA1, GLI3, DCUN1D2, RPS6KB1, SH3RF1, PIAS1, RBP5, STEAP1, TNFSF13, CFAP69, CPT1A,
MLPH, SLC22A23, ABCC4, EPS8L1, RNF103, STMN4, LGR4, CAB39, WIPF2, SRGAP2, PIGN, TSPYL2, VPS11, SBF2, ATP8B1, BAMBI, RNF38, FNBP1L, DNAJB9, CLIP1, BDP1, KLHL15, PLEKHB1, ZDHHC7, NECAP1,
CYLD, PGM2, PEDS1, CERT1, CALM1, SNCG, ATP6V1G2, CERS2, TULP4, DUSP16, TBK1, RNF145, MTMR11, OTOF, ZBTB5, DGKA, TEX19, TRIM23, PTCH1, SYCE3, KMT5B, MAP4K2, SLC22A5, DNAJB14, TRIM54,
RALA, KIF5B, CPE, ADAM9, UBE2D3, CDK9, ATP6V1B2, KMT2E, TRIM16, GRB10, ACSL3, LTBP3, DCTN1, SEC24B, PPM1B, SLC4A1AP, DIDO1, SLC30A4, MYCL, CDC42SE1, TLL2, LRP11, SSBP2, AKAP8, PEX13,
H3C7, PPP6C, CRIPT, MOSMO, HINT3, MARCHF5, ABCA7, NUDT18, PRKD2, XXYLT1, ANKLE2, MAP1B, STRADA, ZNF540, LARP6, PTPRM, WDFY1, G3BP2, MYL6, CD59, MFSD6, TNS2, UBE3A, ACOX1, SYT12,
DNASE1, SETD1B, FBXL17, RAP1A, RSRC2, NOTCH2NLB, MTPN, H2AC6, MTERF4, AUH, GPBP1, FUT8, RNF19A, MADD, SQOR, LAMC1, TMF1, PINK1, EXPH5, FBXO32, FOXJ3, GLYATL1, GARNL3, KIAA0319L, SMIM14,
RNF4, CHMP4B, PELI2, PTPN6, ZFYVE1, SMARCD3, POLR2A, SLC51A

Down-regulated or lower (1039):
AADAT, ABHD4, ABLIM1, ABRAXAS1, ACADL, ACBD7, ACOD1, ACOT11, ACP3, ACSM3, ADAMTS1, ADCY1, ADGRA3, ADIPOR1, ADNP2, ADO, ADRA2A, AFAP1L2, AFF3, AGO2, AGR2, AIDA, AIF1L, AKAP5, AKAP7,
AKNA, ALDH1B1, ALDH1L2, ALDH3B2, ALDH4A1, ALKBH2, ALYREF, AMACR, AMER1, ANAPC5, ANGEL1, ANKRD33B, ANO6, ANTXR1, ANXA5, AP1M1, APAF1, APCDD1, APEX2, AREG, ARF5, ARHGAP19, ARHGAP22, ARHGAP31, ARHGAP6,
ARHGDIA, ARHGEF26, ARK2C, ARL6IP6, ARMC6, ARTN, ASF1B, ASNS, ASPH, ASTN2, ATF4, ATG13, ATP10A, ATP12A, AURKB, B3GLCT, BAG2, BARD1, BCAT1, BCHE, BCL2, BIRC5, BKGD, BLNK, BMAL2,
BMP7, BMPR1B, BRD1, BRI3BP, BRPF3, BTG1, BTG2, BTN3A2, BTN3A3, BZW2, C11orf24, C11orf71, C14orf132, C15orf62, C16orf95, C1orf116, C21orf91, C5orf22, C8orf33, C9orf40, CA12, CA8, CAB39L, CABIN1, CADPS2,
CALCOCO2, CALU, CAMSAP1, CARM1, CASC3, CASP2, CASP4, CASTOR2, CBFB, CBX6, CCDC112, CCDC59, CCDC85C, CCDC88C, CCDC93, CCL2, CCNA2, CCNB1IP1, CCNB2, CD274, CD83, CDC20, CDC25B, CDC25C, CDC45,
CDC6, CDCA3, CDCA5, CDCA7, CDCA7L, CDIP1, CDK2, CDK5R1, CDK6, CDV3, CENPH, CENPN, CENPO, CENPP, CENPW, CEP152, CEP41, CEP55, CEPT1, CHAF1A, CHAF1B, CHPT1, CHRAC1, CHST10, CHST3,
CIAO1, CILK1, CITED2, CIZ1, CKAP4, CKS1B, CLEC7A, CLN6, CLPB, CMBL, CMSS1, CMTM4, CNOT9, COASY, COL3A1, COL5A2, COLEC12, COLGALT1, COMMD7, COPS7B, COQ8A, CRACD, CRADD, CREB3L2, CRISP3,
CRLF3, CRYBG1, CS, CSGALNACT2, CSKMT, CTDSP2, CTDSPL, CTPS1, CTSV, CTTN, CYP1B1, DARS2, DBF4, DBF4B, DCAF16, DCK, DCLRE1B, DCP1A, DDC, DDIAS, DDX10, DDX11, DDX18, DDX39A, DDX47,
DDX54, DDX56, DEGS1, DEPDC1B, DERA, DESI2, DFFA, DHDDS, DHODH, DHRS7, DIAPH1, DIAPH3, DNAAF5, DNAJC22, DNAJC9, DNM3, DOK6, DPAGT1, DPP4, DPY19L1, DPYSL3, DRAM1, DROSHA, DSCC1, DSEL,
DSN1, DUS4L-BCAP29, DUSP4, DUT, DVL3, E2F1, E2F2, E2F7, EAF1, ECE1, EEF1B2, EFHD2, EFNB2, EFS, EGFR, EHF, EI24, EIF2S3, EIF3B, EIF3H, EIF3I, EIF3L, EIF4EBP1, EIF4EBP2, ELOVL2,
ELOVL5, ELOVL6, EME1, ENPP1, ENTR1, ENTREP2, EPB41, EPB41L2, EPN2, ERLIN1, ERVMER34-1, ESPL1, ESYT1, ETNPPL, ETS2, EXOSC2, EXOSC9, EYA3, FAM107B, FAM120B, FAM13C, FAM171A1, FAM174B, FAM216A, FAM241B,
FAM3C, FAM81A, FAM86B1, FAM8A1, FAN1, FANCA, FANCC, FANCG, FANCI, FARP2, FASN, FBXO41, FBXO45, FBXO9, FBXW8, FEN1, FITM2, FKBP11, FKBP1A, FKBP5, FN1, FNDC10, FOXK1, FOXM1, FOXO3B,
FOXRED1, FRAS1, FRMPD2, FRRS1, FRY, FTCDNL1, FTL, FURIN, FXN, FYCO1, FZD4, GALNT14, GALNT3, GALP, GAREM2, GAS2L3, GATC, GBP2, GCN1, GDNF, GDPD1, GGCT, GGH, GHR, GINS1,
GINS2, GINS4, GK, GLDC, GLI1, GLIPR2, GLMP, GLS2, GLUL, GMCL1, GNB4, GNPDA1, GNPTAB, GOLIM4, GOLM1, GPD2, GPN3, GPR137B, GPR158, GPRC5B, GPRIN1, GPRIN2, GPX8, GREB1, GRHL2,
GRID1, GRK3, GSTA1, GTF3A, GTF3C1, GTSE1, GXYLT2, H2AX, H2AZ1, H2AZ2, HAUS4, HEATR1, HEATR6, HEMK2, HES6, HESX1, HGH1, HIPK2, HJURP, HLF, HMG20A, HMGB2, HMGCS2, HNRNPA1, HNRNPAB,
HOXA10, HOXA11, HPRT1, HRH3, HS1BP3, HS3ST3B1, HTR3A, HYAL3, HYOU1, ICA1, ICOSLG, IFRD2, IGF1, IGF1R, IGFBP3, IGFLR1, IL12A, IL17RD, IL20RA, IL36RN, IMPDH1, IMPDH2, INCENP, INO80C, INTS10,
IPO4, IPO5, IQCE, ISCA1, ISX, ITGA6, ITGB1, IVNS1ABP, JAM3, JCAD, JOSD1, JPH1, KARS1, KATNB1, KBTBD11, KCND3, KCNH8, KCNMA1, KCNN2, KCTD15, KDM1A, KHDC1, KIAA0040, KIAA1191, KIAA1549,
KIF18B, KIF20A, KIFBP, KIFC1, KIRREL1, KITLG, KLF15, KLHL1, KLHL23, KLHL35, KLHL8, KLK2, KLK4, KLKB1, KMT5A, KNSTRN, L3HYPDH, LAD1, LAMA1, LAMB1, LARS2, LAS1L, LCLAT1, LGI2, LHX6,
LIFR, LIMD1, LIN7C, LMNB1, LMNB2, LMO4, LPAR2, LPL, LRATD2, LRIG1, LRIG3, LRP8, LRR1, LSM12, LYPLA1, LYSMD3, MAD2L1, MAFB, MAGI1, MAK16, MALL, MAML1, MAOA, MAP3K21, MAP3K9,
MAP4, MAPK6, MARCHF8, MARVELD1, MBNL1, MCCC2, MCM3, MCM4, MCM5, MCM6, MCMBP, MCTP2, MDC1, MED19, MED20, MEST, METAP1, METTL1, METTL2B, METTL8, METTL9, MEX3A, MGAT5, MGLL, MICAL2,
MIS12, MIS18A, MIURF, MLEC, MLXIP, MMP12, MMS19, MNS1, MOB1A, MOCOS, MPHOSPH6, MPZL2, MRAS, MRPL11, MRPL17, MRPL30, MRPS27, MSH5, MSI1, MTARC1, MTFMT, MTHFD1, MTHFD1L, MTHFD2, MTMR1,
MTURN, MUSK, MVB12B, MYBL2, MYC, MYO19, MYORG, NAA15, NAA40, NAGA, NAP1L1, NBEAL2, NCAPD2, NCAPD3, NCAPG2, NCAPH, NCEH1, NCOA4, NCOA6, NCOR2, NCR3LG1, NCS1, NDC1, NEIL3, NEO1,
NES, NETO1, NETO2, NEU3, NF2, NFATC2IP, NFE2L3, NFYA, NHEJ1, NKAPD1, NKX3-1, NLE1, NLGN1, NLN, NLRC5, NME2, NMU, NOAZFP, NOB1, NOC4L, NOMO2, NOP14, NPAS2, NPTX1, NPTX2,
NPTXR, NR2F1, NREP, NRGN, NRXN1, NSD2, NSUN6, NT5DC3, NUCB2, NUDT11, NUDT21, NUP210, NUP58, NUSAP1, NXF2, NXT1, ODAM, ODF2, OPRK1, OSBPL1A, OTULINL, PABIR2, PABPC4, PAICS, PALMD,
PARK7, PARP1, PARP16, PARP2, PBK, PCBD1, PCDHB9, PCDHGB5, PCGF3, PCNA, PCSK9, PDE10A, PDE1A, PDGFRL, PDIA5, PDLIM1, PDP2, PDPR, PERP, PEX26, PFAS, PGAM5, PHC1, PHC2, PHETA1,
PHF8, PHGDH, PHLDA1, PHLDA3, PIGM, PIK3R1, PIMREG, PIR, PITHD1, PITPNA, PITRM1, PKP2, PLA2G4F, PLA2G7, PLCH1, PLEKHG2, PLEKHS1, PLK2, PLK3, PLPP1, PLXNA1, PMAIP1, PMEPA1, PMM2, PNMA2,
PNMA3, PNPO, PODXL, POLE, POLE4, POLH, POLR1A, POLR1E, POLR1F, POLR2D, POLR2M, POLR3G, POM121, POM121C, POMGNT1, POPDC3, PPARD, PPARGC1B, PPIB, PPIF, PPIH, PPM1F, PPM1H, PPP1R14C, PPP6R1,
PPRC1, PRC1, PREX2, PRKAR1B, PRKAR2B, PRKCSH, PRKRA, PRKX, PRNP, PROSER1, PRPF40B, PRPS2, PRR11, PRRC1, PRRC2B, PRSS23, PRSS58, PRXL2B, PSAT1, PSPH, PTDSS1, PTMA, PTTG1, PUS1, PUS7,
PWWP3B, PYGL, QSOX2, QTRT1, RAB19, RAB3IL1, RAB5B, RAB7A, RABGGTB, RACGAP1, RAD51, RAD51D, RAD54L, RAD54L2, RAI14, RANBP1, RANBP10, RANBP3L, RAP2A, RAP2B, RAPGEF1, RAPGEF4, RARRES2, RASEF, RASGRP1,
RBBP4, RBM12, RBM15B, RBM38, RCC1, RCN1, RDH13, REPS1, RFC2, RFC3, RFC4, RFC5, RFFL, RFLNB, RHOBTB3, RIMS1, RIMS4, RIOK2, RIPOR1, RLN1, RNASEH2A, RNF130, RNF41, RNF43, RNFT2,
RNPEPL1, RNPS1, ROBO1, RPAIN, RPF1, RPIA, RPL14, RPL17-C18orf32, RPL22L1, RPL23, RPL4, RPL5, RPN1, RPS12, RPS15A, RPS20, RPS27A, RPS3A, RPS4X, RRM1, RRM2, RRM2B, RRS1, RSAD1, RSU1,
RTN4RL2, RUNX1, RUNX2, RUSC1, RYK, S100A11, SACK1D, SACK1F, SAMD13, SAPCD2, SBK1, SCARB1, SCLY, SCMH1, SCO1, SDCBP2, SEC14L3, SEC24D, SEH1L, SEL1L, SELENON, SEMA3C, SEPTIN10, SEPTIN11, SEPTIN3,
SEPTIN8, SERPINB5, SERPINI1, SERTAD2, SESN1, SETMAR, SFTPA2, SFXN4, SGPL1, SH3BP2, SH3PXD2A, SH3PXD2B, SIMC1, SLC10A3, SLC16A1, SLC16A6, SLC1A3, SLC1A4, SLC23A1, SLC25A15, SLC25A5, SLC29A1, SLC30A6, SLC33A1, SLC35F2,
SLC35G1, SLC36A1, SLC37A3, SLC39A3, SLC39A8, SLC43A1, SLC44A1, SLC45A3, SLC4A4, SLC5A6, SLC6A20, SLC6A9, SLC7A1, SLC7A11, SLC7A2, SLC7A5, SLC9A2, SLF1, SLFN13, SLITRK3, SMAGP, SMARCA4, SMCR8, SMIM29, SMYD2,
SNAP23, SNRNP40, SNX27, SOCS4, SORBS2, SORD, SOX4, SPAG5, SPC25, SPIC, SPIN4, SPRY3, SPTBN2, SPTLC2, SRBD1, SRCAP, SRF, SSH3, SSR3, SSRP1, ST6GALNAC1, ST8SIA4, STEAP3, STK24, STK26,
STK35, STK40, STMN1, STON2, STRADB, STX12, STX2, STXBP6, SUV39H1, SYNJ2BP, SYT4, TACC1, TACC2, TAF1D, TAF4B, TAFA2, TARBP1, TBC1D24, TBC1D25, TBC1D2B, TBC1D5, TC2N, TCEAL2, TCEANC2, TCF19,
TCF7L2, TCOF1, TCP11L1, TEAD4, TFPI, TGFA, TGFBR3, TGFBRAP1, TIMELESS, TIMM8A, TLCD3A, TLL1, TLR3, TM4SF1, TM7SF3, TMCO4, TMED7, TMED8, TMEFF2, TMEM106C, TMEM120B, TMEM123, TMEM179, TMEM185B, TMEM231,
TMEM42, TMEM64, TMEM97, TMEM98, TMPO, TMPRSS11E, TMPRSS2, TNFAIP8, TNFSF10, TOM1L1, TOP3A, TOR3A, TOX3, TOX4, TP53I3, TPX2, TRAIP, TRDN, TRHDE, TRIM14, TRIM36, TRIM37, TRIM68, TROAP, TRPM8,
TRPV6, TSPAN17, TSPOAP1, TSPYL4, TTC7B, TTI1, TTL, TTLL11, TTLL4, TTPA, TUB, TUBE1, TUBGCP3, TUBGCP4, TXLNA, TXNDC11, TXNDC5, TXNL4A, TXNRD1, TXNRD3, TYMS, UBE2D4, UBE2G2, UBE2L6, UBE2O,
UBE2T, UBE2Z, UBIAD1, UBN1, UBN2, UBQLN4, UCK2, UGT2B15, UGT2B17, ULBP1, UNG, URB1, USP13, USP22, USP27X, USP48, UTP14A, UXS1, UXT, VASH1, VDR, VRK1, VSIG2, VWC2L, WBP11,
WDR48, WDR62, WDR75, WDR76, WDTC1, WNT5A, WRAP53, XRN1, XYLB, YARS1, YBX3, ZBED3, ZBED4, ZBTB8A, ZCCHC24, ZDHHC16, ZFAND1, ZFP41, ZHX3, ZIC5, ZNF275, ZNF276, ZNF300, ZNF318, ZNF385B,
ZNF473, ZNF532, ZNF593, ZNF618, ZNF629, ZNF664, ZNF670, ZNF697, ZNF704, ZNF74, ZNF789, ZNHIT3, ZPLD1, ZWILCH

Gene set: GSE125014 1 V 5 ENZALUTAMIDE HUMAN
Study: GSE125014
